Organism: Homo sapiens
Source: KnockTF
Method: differential expression after knockdown or knockout of a transcription factor or cofactor; direction is not given

Most changed genes, in the source's order (500):
WDR72, LRRC37A3, YIPF5, DGCR8, UBE3C, PRIM1, FFAR3, ANXA8L1, PCDH1, YWHAH, GJB1, FBXO30, IL17RA, MMP3, RHO, ALG5, ZC3H8, MOGAT1, SNRPD2, SPRR3, H2AC20, MYCT1, LYRM1, CRACR2A, ULBP1,
ATF6, FCSK, SSMEM1, IVNS1ABP, PTPRU, IL24, CYP2B6, LAMTOR5, TMEM183BP, ZNF574, FAM3B, GDF11, FAXC, MBL2, CHMP5, HSD11B2, PER1, CD80, TMEM108, CDK4, C5orf22, FAM217B, ELP5, LGALS1, LYL1,
SDC1, YOD1, MAPK4, CFHR5, GNA11, WDR77, COPRS, CTBP1, C8orf34, ISL2, EAF1, RUSC1-AS1, ADGRB3, H3C3, RPUSD3, FBXL12, GOLGB1, ULBP2, CRYAA, SOX6, PPP1R26, OGFOD1, TCP10L2, MAP3K13, TNFSF15,
FAM50B, HS3ST6, BRICD5, PDK3, HS6ST1, TBCEL, ADH4, MIF, OPRM1, SERPINA5, AUNIP, KPNA1, XKR3, EIF2AK3, SP1, PFAS, RPS6KA4, ATP5ME, FGB, NXPE3, KIF21A, H2AC14, NFIX, GOT1L1, ATXN7L2,
DYNC1LI1, KLHL20, UBE2Q2, RNF14, HSD17B1, SMC5, OR6N2, TGFB1, MPPE1, DDX25, EXOC7, ARHGAP6, BAGE, ZNF500, WASL, SERPINE1, LY6S-AS1, SAXO4, FAM194C, OR2AE1, VDAC1, TMEM50A, RNF25, ICAM5, KHDC4,
UBL4B, DEPDC5, LCN8, GPR25, CENATAC, A4GALT, IL13, WFDC5, POLR2F, ELOF1, PRSS27, UNC5D, COPG1, CPLANE2, ESS2, ZNF396, C1QTNF1, FMO3, SOCS4, ENO3, VPS35, CHRNA4, BTG1, KRT12, ERCC1,
FGL1, GTPBP8, SALL1, IL10, UACA, DHX35, ADSL, GP1BA, ZNF84, SNAP91, HELB, BMP4, ZNF461, DYRK4, OR5AC2, TMEM94, TBC1D10C, COG7, SLC7A14, RNF44, BTN2A1, PON1, COL5A1, TERF2IP, EDEM3,
HCAR1, SERINC5, CHST6, ZNF749, NPPB, PPP4R3B, MAPK8, MGME1, XKR5, GNAZ, SLC4A1AP, OR10J3, GJA1, PRDM11, PLAGL2, MRPL51, PTPN11, FAM174C, HAO1, PAOX, RFLNA, GSC, FOXH1, CDC37, TIMELESS,
MIS18A, CLDN8, BICRAL, RMI1, GPATCH8, SRARP, RARRES2, WDR33, GRM8, NR1D1, TAGLN3, RAD9A, GNG12, C6orf89, MSS51, CDC50A, NUF2, KRTAP21-2, GALNT9, EPHA7, PENK, BMAL1, CBLIF, C5AR2, ZMYND12,
HOXB7, SATB2, IPO8, IRX2, SKAP2, NLGN2, FOXF2, XAGE3, SYNE1, FASN, RAX, C3orf62, IBSP, KLHL17, BAP1, ZC3H3, CIZ1, HMBS, MED28, DYDC1, EIF4B, OR2Y1, ENTPD6, NIPSNAP2, INPP5E,
CFAP251, OSER1, NOSTRIN, PPP1R8, PAK3, FAM76B, MRGPRE, MS4A6E, TUFM, POMGNT2, LALBA, IGFBP1, DNAAF5, ANAPC11, CCL18, OR13J1, SCAMP5, RASAL2, TAS2R4, HEYL, TOMM22, TEX12, CDK9, SPINK5, SIGLEC7,
EIF4E2, CCT6A, CIRBP-AS1, CDH8, TFDP2, KCNB1, PRDM4, DMAP1, KRT83, ADAMTS15, RASSF3, TLR2, SLMAP, CLEC11A, PIWIL2, PTX3, FNDC5, RPRML, ETHE1, FGF22, CARD11, BMP7, THUMPD1, FBXO11, HEXIM2,
CLTCL1, CLDND2, GPR119, MUC4, STK38, NKIRAS1, SLAMF7, DHODH, ARC, DCK, COA1, B3GNT7, GOLGA7, WNT9A, NDUFAF6, STC1, SETD6, ABCA8, NPTX1, H2BC14, PLLP, DMRT1, RAG1, ACTC1, DORIP1,
STRIP1, POLR3C, GNE, OCIAD2, BPIFB4, ANKS1A, ABCB6, ACADVL, GFM1, XYLT1, HHAT, TIMM8B, H3C15, HTRA1, BSDC1, CEP170B, HIVEP2, GRTP1, WDR55, ROCK1, RBM23, IL2, TRRAP, SHE, PARP4,
PCDH9, KCNH4, PGK1, ZNF212, TRIM26, IRS2, NEIL3, SLC9A8, KRTAP5-6, MID1IP1, ZBED10P, ARRDC3, MPPED2, GRAMD2B, C19orf48P, PCNA, ST3GAL1, TCEAL7, OLIG3, KEAP1, SLC7A10, WWP2, SUPT5H, CTSW, ZNF205,
RPL39, NUP88, REST, ZNF331, PDGFD, ZNF585B, CD164, BET1, GDF7, ACBD4, IFT74, MPDZ, GPX6, MTERF3, ARF3, CCNA1, ALG2, SERPINC1, HOXB9, ASCC1, AKAP12, SPRYD7, ERV3-1, ZNF414, GATAD2A,
NDUFC2, MCFD2, DNPH1, ATP6V0E1, SNX27, CYP19A1, OR7C1, CLIC6, EXTL3, H3-4, TMED9, MGST2, ACTN4, LHX1, OR10R2, XPR1, NUDT16L1, ZFP3, ST7L, CIAO2A, VTCN1, ACSL3, RPS13, NRIP2, DES,
BTF3L4, CCL3, SLC22A12, ADCK2, IDH3G, OR2A7, SSTR3, KCNB2, UGT2B7, CIDEB, BNIP3L, ADORA2A, ADISSP, ATG101, SCFD2, CNIH2, UTRN, DMXL2, DDHD1, PABIR1, IFNL1, KRT34, CNKSR1, ASIP, OLIG1,
CXCL13, ZNRD2, CAAP1, PPP6C, GALNT7, TMEM89, DRC8, SEMA4D, SMYD4, CHURC1, SLC29A1, EXOSC2, CTSS, ST8SIA1, CD300LD-AS1, TMEM41A, UNC5CL, ZFTRAF1, CEACAM21, STIM1, COX5B, DSCR9, STRIP2, RFLNB, CSTB,
NARS1, GNG5, TPST1, SLC45A3, TNFRSF12A, OSBPL3, C2CD5, IL1R2, ODAM, SGCB, LIN7C, DOCK8-AS1, RPL23, TFRC, ECHDC1, SELL, ECHDC2, OPHN1, OCEL1, ELAVL3, KRT71, GFPT2, IL17A, RNASE7, PDE2A

Perturbed factor: HOXA10 (DataSet_01_358)
